CPC013 A375 6H-np-004102-10.0
Homo sapiens, Enrichr library LINCS L1000 Chem Pert

Set type: genes differentially expressed after treatment with a drug or compound
Resource: https://clue.io/

Up-regulated or higher (39):
ADAMTS7, ADCYAP1, ALDH18A1, AOX1, ARHGEF18, ARHGEF3, ATP2A3, ATXN10, BRD3OS, BSPRY, CAPRIN1, CBLL1, CDC40, CERS4, CFH, COPS8, DSG2, DTL, FBXO9, GYS1, HLF, HOMER2, HUS1, IL17RC, JPT2,
KCNA2, KLK13, MARS1, MPP3, NOS3, PHKB, PTK2B, PTPN21, RRAGA, SMC1A, TBC1D1, TM4SF1, XK, ZNF10

Down-regulated or lower (26):
ARFRP1, BAHD1, BUB1, DDR1, DHRS2, IFNA2, PLSCR2, PLXDC1, PLXNA1, PODXL, POLR3F, RNASEH2A, SLC22A1, SLC22A5, SLC29A1, SLC30A10, SLC38A6, SLC38A7, SNAPC3, SPPL2B, SQLE, SRGN, TNFRSF4, ZSCAN18, ZSCAN2,
ZWILCH
